Set: SYK KD HUMAN GSE16200 SAMPLE 2375
Species: Homo sapiens
Database: KEA3, kinase perturbations GEO library
Content: genes that change after a single kinase is perturbed (GEO study)

Genes (264):
ABHD6 ACOX3 ACSF2 ACTR3B ACYP2 AKR1B10 AKTIP ALDH1A3 ALDH3B2 ALPP AMIGO2 AMOTL2 AOC1 AP1M2 AQP3 ARL5A ASAP3 ASMTL ASS1 ATOX1 ATP6V1B1 ATP6V1G1 AUH B4GALT5 BAG1
BBLN BBOX1 BCAS2 BCL6 BHLHE41 BLNK BMP2 BOLA2 BORCS8 BTBD3 C2CD2 C6orf120 CA2 CACNA2D3 CAMK2G CAMK2N1 CCN2 CCND1 CCND3 CD14 CD24 CD36 CDR2L CKMT1A CLDN4
CLDN7 CLEC7A CLIC3 COBL COQ10B CORO1A CRIP2 CRYBG2 CTSD CYB561D2 CYB5A CYP1B1 CYP4B1 DDAH1 DDX49 DEFB1 DLX2 DNAJA2 DNAJB14 DNAJC12 DNAJC15 DPP3 DSG3 DUSP4 DYNC2LI1
EGR3 ELF3 ENTPD4 EPHA2 EXOSC4 FERMT2 FOS FOXA1 FUCA1 FXYD3 G6PD GBA1LP GBP1 GBP2 GCLM GDPD3 GLUL GPNMB GPR137B GPRC5A GRINA H1-2 H2AC19 H2AC25 H2AC6
H2BC12 H2BC12L H2BC21 H2BC4 H2BC5 H2BC6 H2BC7 H2BC9 H4C12 HACD2 HCAR3 HEBP2 HOPX HOXA1 HOXA5 HOXA9 HPGD HPS5 HPSE HSD11B2 HSD17B1 HSPB1 ID2 ID3 IFI27
IFI6 IFITM1 IFITM2 ISG15 ITGB2 IVL KIF13B KLK7 KRT10 KRT13 KRT15 KRT16 KRT23 LCN2 LDOC1 LIN7B LTBP3 LXN LYPD3 MAP2K4 MAPK6 METRN MFSD1 MFSD6 MMP7
MOSPD1 MRPS17 MRS2 MSRB1 MUC1 MYL9 NADSYN1 NAGK NARS2 NEBL NECAB3 NECAP1 NEDD9 NEK7 NIP7 NME5 NPDC1 NSF NSMF NT5C2 NUP58 OLFML3 OR7E14P P4HTM PADI2
PAK6 PCDHA1 PCYOX1L PIR PITPNA PLAAT4 PLAC8 PLK2 PNMA1 POLR2G PPARG PPIP5K2 PPL PPP3CB PRKCD PRR13 PRR15L PSCA PSMB10 PTK2 PUDP RAB11FIP1 RAB25 RABGGTB RAPGEFL1
RARRES1 RHOD RIPK4 RIT1 S100A9 S100P SAA2 SAMD9 SCEL SCNN1B SEC61A2 SELENOP SERPINB13 SH3YL1 SLC16A4 SLC16A5 SLC29A3 SLC35D2 SLC39A4 SLC48A1 SLC67A1 SOWAHC SPAG1 SPATA2L SPINT1
SPRR1A SPRR1B SPRR2B SPTBN2 ST6GALNAC5 STK39 STX12 SULT1B1 SULT1E1 SULT2B1 SYK SYNGR2 TACC2 TIGAR TIMP2 TM7SF2 TMEM126B TP53I3 TPD52L1 TPM1 TRIB1 TRIM22 TRIM31 TUSC2 UBIAD1
UGT1A4 UNC93B1 USP46 UTP3 VGLL1 VTI1B WDR37 WDR73 WNT4 WWC1 YIPF1 ZMAT3 ZNF365 ZNF750
